Organism: Homo sapiens
Source: Enrichr library MCF7 Perturbations from GEO
Set type: genes differentially expressed in MCF7 cells after a perturbation
Resource: http://www.ncbi.nlm.nih.gov/geo/

Up-regulated or higher (352):
EPHA4, AGR2, CDH26, SMPDL3A, SLITRK6, RAB15, UBE2F, SEMA3B, ZNF618, HSPB1, MAD1L1, LOC646214, LOC100508342, KCNN4, PLEKHH1, MAP3K5, ADIRF, SNX24, PGCKA1, S100A6, LOC100510542, PGBD3, TPD52L1, NUCB2, LOC153684,
NECAB1, KIF12, SULT2B1, RBM24, OLMALINC, PREX1, RAPGEFL1, FDFT1, SLC3A2, FUT8-AS1, NUP42, SRD5A1, DMAP1, EYA2, DDR1, KCNF1, CEP19, AP1S3, TCIRG1, C19orf33, EZR, LHFPL2, ULBP2, ST3GAL5, PIN1,
FOXK2, LARGE1, GCLM, SCN1B, NT5E, HPDL, IL1RAP, VPS37A, PIP4P2, ANXA9, LINC01016, SAMD12, CFL2, SLC2A14, PTGES, ZNF185, TENT4A, RAB31, DSG2, CAPN12, SLC38A12, TUBB, MT-CO3, RALGPS2, REEP6,
COL27A1, SMAD9, FNIP2, DLG5, DSCAM, IGSF5, ALDOC, ELAPOR1, SLC25A20, WWC1, SULF2, TH, SLFN5, PSMD3, ARHGEF6, MYBL2, EPHA6, SEMA3C, KRT13, TNFRSF1A, PTGFRN, PNRC2, PCP4, WDR45B, GPC6,
TCHH, TSPAN13, MATCAP2, TMEM64, SLC25A24, ENTREP1, TRGC2, SCD, PCDHB14, ANKRD6, SGMS2, OPHN1, CBFA2T3, SPAG1, RAB37, PRRT3, ZNF462, ASB9, TDRKH, RHOBTB1, RDX, MED24, VTCN1, GRAMD1C, FOSL2,
SDC1, JAK2, TMEM117, HSPA2, DNASE1L2, TRAF3IP2, STXBP5, CASTOR3P, CD44, MCEE, CARD8-AS1, KIF15, NKAIN1, H19, REEP1, FHL2, IGFBP3, SCIN, TMEM120B, ECI1, CYP4F11, TXNIP, ANXA6, NHERF1, PCYOX1,
B3GNT2, TTC39A, ADGRG1, CADPS2, P2RY2, LIMA1, LRP11, HECW2, PHLDA1, MANEAL, ERRFI1, SYTL5, ACTN4, KCNK6, TBCD, ELOVL6, TMEM164, GFRA1, RUBCNL, ADAM10, LINC01588, ARMCX6, STARD10, PGLYRP2, CLMB,
CDK18, HR, LOC100288985, S100A10, SMTNL2, SP1, PIM1, PAM, DYNLT3, IQCE, UNC119, UGDH, RAMP1, GPC1, BASP1, GALNT10, SPAG4, YIPF6, LOC151878, PALM3, FUT8, LXN, ME2, CSRP2, SHISA2,
GASK1B, CCDC83, DLX3, RRAGD, NARF, YWHAZ, OLFML2A, CLIC3, SIN3B, TLN2, GALNT12, TGIF2, BRI3BP, LOXL1-AS1, INAVA, RPS6KL1, CXXC5, SH3BGRL2, CGN, KLB, SLC27A2, LRRC8E, DCDC2, FKBP4, C8orf88,
RBP7, SCNN1A, CTSD, HEATR5A, CASP7, HLA-DRB1, MPPED2, ACOT4, FAM217B, INHBB, DEGS2, TMCC3, UGCG, ZNF750, C14orf132, SOCS2, EPS15, SLC47A1, LOC727916, MUCL1, LAPTM4A, LYN, REEP3, SH3KBP1, EFHD1,
LOC101928837, SASH1, PPP1R18, VAV3, BMPR2, SDK2, MSMB, SBNO2, SLC20A1, PAPSS2, SLC7A5, LOXL1, PPM1E, TSPAN15, PKIA, FLNB, ARRDC4, FLVCR2, CCNYL1, LAMB1, ADCY1, ID1, RHOF, LYPD1, ATRNL1,
ARRDC3, ABAT, ABHD17C, C3, LINC00592, DIAPH2, FCRLB, SLC27A4, ARMCX3, ABCG2, ID4, CHPT1, CELSR2, TPM1, HSPB8, STC1, PAK2, ARRB1, SOWAHC, TMOD1, ASB13, KCNK15, TBCA, MAFB, SLC35A3,
SERPINA1, RAB40B, PPP1R3D, CHST8, SKIL, LOC100507307, RET, CUEDC1, PRPS1, AGR3, IGHE, SPINK4, KRT15, CALCR, IFI27, SPATA9, ABLIM3, HLA-DRB5, CA2, LFNG, POGLUT3, ULK1, KDM7A, ARHGEF28, PRRG4,
RNF11, ISOC1, SMCO4, TENT4B, CRYBG3, ACSL1, TFPI2, IER3, FN3KRP, LOC100287411, PPP2R2C, LOC284379, LOC652993, RLN2, TEX14, CACNG4, RNF150, DLX1, COL12A1, RHOD, LGI1, PMAIP1, IFI6, TARP, CCN5,
SLC2A1, RIN2

Down-regulated or lower (248):
ABCG1, ACACB, ACAD11, ADHFE1, AGTR1, AHRR, AMT, ANKRD13B, ANXA1, AP1S2, APBB2, APOBEC3B, APOD, ARHGEF18, ARHGEF19, ARID5A, ATP2C2, AVPI1, BAK1, BEND3, BTG2, C1orf226, CA11, CALHM2, CAMK1D,
CAMK2N1, CAP2, CCDC170, CD47, CDC6, CDKN2B, CEMIP2, CFAP206, CLIP4, CLMN, COL28A1, COX19, CREBRF, CSTA, CTBP2, CTHRC1, CXCL12, DACH1, DCPH1, DDIAS, DDX11, DDX47, DHRS2, DHRS3, DLGAP1-AS1,
DNAJC12, DRD1, DTL, DUBR, DYNLRB2, E2F6, E2F8, EEIG2, EGR1, EGR3, ELOVL2, ELP2, EPS15L1, ESR1, FAM107B, FAM13A-AS1, FAM89B, FAT1, FHL1, FILIP1L, FOS, FOXC1, GAB2, GALNT6, GCHFR,
GEM, GINS3, GPAT3, GPATCH2, GPER1, GPR158, GPR68, GPRC5A, GREB1, GUSBP15, H4C15, HAUS1, HCAR3, HDAC11, HIVEP3, HSD17B6, IGFBP4, IMPA2, INPP4B, IRX5, ITGB6, KCNJ3, KCNK5, KCNN2, KCTD21,
KCTD6, KIF13B, KITLG, L1CAM, L3HYPDH, LOC100129104, LOC100129406, LOC100133660, LOC100287525, LOC100287572, LOC100505712, LOC101927359, LOC154761, LOC285074, LOC440934, LOC653602, LRRC73, MALRD1, MAMLD1, MAN1A1, MAOA, MAOB, MAST3, MATN2, MBOAT1,
MCM10, MEGF9, MME, MPND, MREG, MTCP1, MXI1, MYBL1, MYOF, N4BP3, NCAPH, NDP, NDRG1, NFKBIZ, NMD3, NOB1, NPY1R, NQO1, NR2C2AP, NR3C1, OTULINL, OXTR, P2RX4, PCDH8, PCSK6,
PDP1, PELI2, PFKFB3, PGM3, PLCB1, PLGLB1, PMP22, POLE2, POLI, PPHLN1, PPM1K, PRAG1, PRSS23, PSCA, PSMB10, PTPRG-AS1, PXN-AS1, RERG, RETREG1, RFTN1, RGS16, RILPL2, RIPOR3, RMND1, RNF170,
RPRM, RSPH1, RWDD2A, S100P, S1PR3, SEMA4C, SERHL, SERHL2, SETBP1, SFXN1, SGK1, SGK3, SH3BGR, SIAH2, SKA1, SLC12A2, SLC22A4, SLC22A5, SLC24A3, SLC29A1, SLC2A10, SLC35A1, SLC39A4, SLC75A1, SMA4,
SNHG3, SOX3, SOX9, SPANXB1, SPATA17, SPC24, SPECC1L, SRPX, ST7L, ST8SIA4, STRADB, SULF1, SYNPO2, TAPT1-AS1, TEKT4P2, TET2, TFF1, TFF3, TFPI, TGFA, TGFBI, TGIF1, THBS1, TIMP3, TLE2,
TMEM106C, TMEM181, TMPRSS4, TMTC3, TPBG, TSPAN5, TSPYL2, TULP4, UBE2T, UNG, USP35, VEGFA, VLDLR, VPS37A, WNT2B, YBEY, ZBTB2, ZBTB9, ZKSCAN2, ZNF34, ZNF558, ZNF703, ZSCAN21

Set: 4-hydroxytamoxifen GSE35428 mcf7:333
Study: GSE35428
